Silenced gene: WASHC4
Species: Homo sapiens
Database: CM4AI KOLF21J CRISPRi Gene Perturbation Atlas, Harmonizome

Up-regulated genes (224):
PLAAT2, CXCR4, TNFRSF9, TERF1, H1-6, ZSCAN32, SCNN1D, GALNT18, OTUD5, EEF1A1, PCDHGA11, TIE1, SFXN3, TLR8, CCL27, LYZL1, SSU72L4, PNPLA1, TG, PRM1, CD6, APOL1, H4C14, FMO2, H2AC1,
SIGLEC9, GFI1B, DUOXA1, SAMD9, TK1, ALPK2, ORC3, TMPRSS11A, DNMT3L, MAP3K21, CPA2, DNAAF8, OCM2, SDSL, NUP205, GFI1, GP5, ADGRG7, F10, C9orf152, RIMBP2, MPIG6B, F2RL3, CYP17A1, PSG3,
CALML6, PLCD4, AWAT1, CXCR5, PNMA6F, SLC48A1, KIF26B, SEBOX, CFAP157, APLF, PDF, SLC38A6, UGT1A8, NDP, FAM222B, QRFP, HMGCS1, MYPN, SUN3, TMPRSS12, HMX1, ABI1, PCP2, GPR61, GIMAP4,
SPATA1, B3GNT8, R3HDML, GPAT2, SPRING1, C1orf105, PMAIP1, ISL1, GOLGA6L4, RHOB, PGR, NUDT18, DUSP8, SEPTIN12, ZNF317, CYBB, FGL2, METTL25, NPB, TMEM44, ALDH3A1, XKR6, ASB18, KRT34, OR10AG1,
TGM7, CIB4, C1orf141, BTBD16, HAVCR1, PHACTR3, CGGBP1, EEFSEC, WNK4, HTR2A, GPR21, ZDHHC13, FBXO39, GOLGA6C, KAZALD1, DMP1, HCST, ZDHHC11B, MNX1, DCAF4L1, TRH, CPB1, OR1C1, HCFC1R1, TAS2R1,
ERFE, PIK3R6, SAMD11, CD79A, TMEM271, ZNF784, PRPH, OSR1, MED10, ZBTB40, ENTPD3, SLC46A3, CSF2RB, SP110, MAP1LC3C, PRSS57, THTPA, POU2AF2, HPX, FOLR1, APBA1, ATCAY, TRIM7, C11orf16, A3GALT2,
CLEC6A, NOSIP, TEKTL1, TTLL2, MAL2, CCN6, NOP10, LYNX1, CST1, C20orf202, CD300A, LRRC10B, ESPNL, GREP1, PCDHGA4, PHF3, DMRTC1B, WDR87, MYADML2, NDRG1, SCN3A, C15orf62, PCDHA8, MAGED4, KNG1,
PLXNB3, SCRT2, RS1, SPRR2F, CCNC, LY96, CHD4, C1orf162, KCNJ1, CAPSL, IFIT2, RLN3, NHERF4, THPO, MMP20, AIG1, KLF2, UNC13C, PRR29, ARHGEF15, GPRASP1, TICAM1, LSP1, GPR75, LRTM3,
PNMA8C, NDST4, MAGEB3, PWP1, PLAUR, SPMIP10, GNAI3, NLRP5, WNT2, CALHM1, KLHL6, SPTBN5, KISS1, OR2V2, TMEM235, ART3, RREB1, IFNE, SSTR1, RSPO1, PCDHB10, TRIM77, ODF1, ABCA10
